Organism: Homo sapiens
Source: Enrichr library FANTOM6 lncRNA KD DEGs
Set type: genes differentially expressed after knockdown, knockout, mutation or overexpression of the named gene
Resource: https://fantom.gsc.riken.jp/6/

Down-regulated or lower (81):
ADGRA2 ADO AMIGO2 ANKRD33B ARHGAP8 ATP10A BCR BEND6 C1QTNF5 CAB39 CEBPD CENPE CNKSR3 CRAMP1 CSRNP1 CWF19L2 DEXI DNAJC13 ENAH FOXF2 FOXK1 FYN GRB10 HACD2 HAPSTR1
HNRNPL INAFM1 INPP4A IRF2BP1 IRF2BPL KLF4 KLHL29 LACTB MACF1 MAFG MAML1 MED13L MICALL1 MOGS MTSS2 MYLIP MYPOP NIPA1 NTN4 NUMBL OAF OPN3 PAM PHLDA3 PITX1
PPP2R5A PRDM4 PRR5 PRR5-ARHGAP8 PRRX2 PTGES2 RAB11FIP2 REXO2 RP9P RUFY3 SERTAD4 SLC25A24 SLC7A5 SOS2 SPRING1 ST3GAL2 STIMATE STIMATE-MUSTN1 STK40 TCEA2 TSR3 TUG1 UBFD1 WFDC1 YPEL3
ZDHHC2 ZHX3 ZMAT3 ZNF639 ZSCAN29 ZXDC

Set: TUG1-ASO_G0253352_AD_07-DEGs
